Set: Amsacrine_NCI-H661
Species: Homo sapiens
Database: Harmonizome dataset Tahoe Therapeutics Tahoe 100M Perturbation Atlas
Description: Amsacrine perturbation in NCI-H661 cell line (Tahoe Therapeutics)
Set type: drug perturbation
Association: gene-drug perturbation associations by differential expression of gene following drug perturbation
Measurement: gene expression by RNA-seq

Increased expression (100):
HSP90B1, MED13L, PHIP, BMPR2, EEF2, TSC22D2, XPO1, SREBF2, USP34, SIPA1L3, NTM, APLP2, JMJD1C, POTEF, NCOR2, ERBIN, ELF2, KDM3A, SOS1, RICTOR, HECTD4, TARS1, RALGAPA1, SNX6, GOLPH3,
FNDC3B, GSE1, MACF1, NOP58, ZCCHC7, FSCN1, SETD5, DDIT4, ZMYM2, HNRNPC, NDUFS1, ITSN2, NFKBIA, NIPBL, GNPDA1, SIPA1L1, NOTCH2, SLC2A3, UBE2K, PRRC2C, TOX, VRK2, NHSL1, PCM1, MDN1,
SLC38A1, DENND1A, GPHN, POLR2A, UBR5, HSPA9, LSM14A, FNBP1L, FBL, SETD2, MAGI3, ERO1A, PCCA, UBE2G1, DYNC1H1, PARD3B, DOK6, TLN1, NFIA, SFTPA2, NSUN6, FMNL2, EIF4G3, TUT4, KTN1,
KDM5B, TRA2A, NCOA2, PDE8A, KMT2A, DENND4C, SQSTM1, ARB2A, PRTG, GOLGA4, USP9X, PPP3R1, TJP1, SKIL, ZFC3H1, CMSS1, BRD2, RB1CC1, ELOF1, PDIA6, VPS54, SRP54, ZNF609, FAM168B, GARRE1

Decreased expression (100):
VIM, ERBB4, IMMP2L, HSPA5, COL5A2, TOP2A, PCDH9, ARL6IP1, TMSB10, ZC3HAV1, GPC3, PTMA, RBMS3, CADM2, ACTG1, SEMA3A, ADGRL2, SEMA3C, COL3A1, PABPC1, PDGFC, BACH2, NAP1L1, ZNF385D, CENPE,
TENM3, KPNB1, GULP1, CSMD3, METAP2, THBS1, RPS21, MYL12B, DNAJC1, FUBP1, CDH6, RAB2A, DDX5, DST, CTNNA3, COL11A1, ITGAV, TPT1, RAD21, WDR43, SMURF2, RTN4, NCAM2, COLGALT2, SYT1,
PDE4D, ZNF292, TPX2, DDAH1, SMYD3, RPL37, CDC50A, SAMD4B, ZFAND3, NR2F1, ZEB2, COL1A2, RIGI, SLC25A5, TXNRD1, TTK, KIF4A, EMP1, RAI1, SHROOM3, NPAS3, ANKRD50, VCL, TRPS1, FIGN,
PLEKHG1, HMGA2, GNB1, HS3ST5, PPP1R12A, SYNCRIP, DMD, SEMA3E, CALM3, ADGRV1, SEMA3D, KHDRBS1, AP3B1, CALU, SMURF1, EIF3H, CDH10, TPM4, USP3, ZNF608, MRPS30, FOXP2, CXADR, PEG10, ASXL1
